PAK2 knockdown 96h A375
Homo sapiens, Enrichr library L1000 Kinase and GPCR Perturbations

Set type: genes differentially expressed after knockdown, knockout, mutation or overexpression of the named gene
Resource: https://clue.io/

Up-regulated or higher (300):
A1CF, AARS1, ABCB11, ACTL6A, ACYP2, ADAM20, ADM2, AFDN, AGPAT4, AKAP5, ALDH4A1, AOC2, AQP4, ARPIN, ARRB1, ART1, ASMT, ATF7, ATP2A2, ATP2C2, ATXN3L, BAIAP2L2, BAMBI, BLTP3B, BRD7P3,
BTN2A2, BTN2A3P, C22orf46P, C2CD2L, C3orf52, C5AR2, C8ORF60, CAB39L, CALU, CANT1, CARF, CCNP, CDC14B, CEP152, CEP290, CHAT, CHPF, CHRNA10, CLDN11, CNOT1, COL19A1, COX6A2, CPNE6, CREBL2, CRYBA1,
CSNK1A1, CTAGE1, DCAF7, DCC, DCHS1, DDR1-DT, DDX3X, DDX42, DDX43, DGKA, DHX34, DLX6, DUSP22, EDIL3, EFCAB6, EFNB1, EID1, ELOVL4, EPCAM, EPS15L1, ERAP1, FAM182B, FAM224A, FAM76A, FBXL18,
FBXO24, FGF1, FGF22, FMO5, FN3K, FOXA2, FOXC2, FUT3, FZD8, GAD1, GATA4, GBX1, GIPR, GJB3, GLA, GLUD2, GPATCH4, GPR37, GPR75, GRM7, GRPR, GSTO1, GYPE, H1-10, H2BC10,
H3C11, HERC4, HES1, HFE, HIPK3, HLA-DOA, HLA-DRB4, HNF1A, HOXB5, HP1BP3, HSF2BP, HSPG2, HTR7, IBTK, IDUA, IFNA2, IFT27, IL21, IMPG1, INSL3, IRS1, ITPR2, JHY, KATNIP, KCNJ1,
KCNJ14, KCNJ4, KCNK13, KIAA0319, KIAA1549L, KLF5, KLHL1, KRT12, KRT35, LAMA1, LAMA4, LARGE1, LDB3, LINC00474, LOC100127886, LOC100131510, LOC100134713, LOC100287483, LOC100505960, LOC100507164, LOC92249, LONRF3, LRRC1, LRRC37BP1, LY6G5C,
LYRM9, LZTS1, MAP1A, MCF2L, MED31, MEGF8, MILR1, MINDY2, MIP, MLNR, MMP12, MPL, MSH3, MTHFR, MTHFSD, MYO15B, NABP1, NEUROG3, NFKB2, NOL10, NOP14-AS1, NOX3, NPC1L1, NPHS1, NPHS2,
NRDE2, NRP1, NRP2, NSUN5P1, NXPH4, OGT, OR52A1, OR7C1, OR7E47P, OSBPL2, OSBPL7, OSMR, OTUD7B, P4HTM, PAFAH1B1, PAH, PAPOLB, PCDHA10, PCDHA2, PCDHB17P, PDE12, PHAF1, PHF14, PITX2, PLA2G6,
PLAAT2, PLSCR2, POLL, POM121, PON1, POU3F1, POU4F1, PPARA, PPP4R4, PRKCE, PRRC1, PSG11, PSME3IP1, PTCH1, PTPN11, PTPN21, PWAR5, RAB40AL, RABEP1, RAP2B, RAPGEFL1, RASAL2, RBMS2, RDX, RFPL3,
RGS12, RGS7, RIN3, RLN1, RNF2, RNGTT, SBF1, SCN2B, SEC14L5, SEMA4G, SERPINB8, SERTAD3, SETD4, SFN, SGCA, SH3YL1, SLC12A3, SLC17A1, SLC19A3, SLC22A6, SLC25A30, SLC35A3, SLC35E2B, SLC45A2, SLC5A7,
SLC6A2, SLC7A4, SLIT1, SMR3B, SOCS6, SORCS3, SOX1, SOX4, SPAG8, SPATA1, SPIN2A, SPPL2B, SPTLC3, SQOR, SSTR3, STAM2, STEAP1, SYCP2, SYNJ2BP, SYT1, SYT5, TAF6L, TBL1Y, TCF20, TCF25,
TERF2, TEX41, THAP9, TJP1, TMEM156, TMEM94, TNNI3K, TRIM15, UST, VENTXP1, WDR45B, WNT8B, XPNPEP3, YIPF1, ZBTB7B, ZC3H14, ZFAND3, ZMAT5, ZNF23, ZNF280B, ZNF614, ZNF654, ZNF764, ZNF780B, ZNRF4

Down-regulated or lower (300):
PUS7, C5orf22, ZBTB1, MAP4K2, RPL21, ZBTB18, GPD1, CDC25A, SDHC, RIF1, CERS2, SKP2, PSMB1, LINC01587, FRS3, PRND, H3-4, NUDC, AGFG1, OTUB1, RECQL4, CDT1, TATDN2, PIAS1, FAM3A,
ADRM1, RPS3A, TLR3, CBLN1, RGCC, NIPBL, S100A5, GPSM2, TRH, TBC1D19, STAM, CNTNAP1, A4GNT, KRT37, BABAM1, PNMA2, PXMP2, NUBP2, ARF5, NDUFAB1, DEPDC5, RPS10, MAS1, TPT1, LTC4S,
LTB4R, SDC1, PCLAF, PACS1, ELF2, LRP8, DDX18, HLA-DRB6, COQ3, TTI2, ZMYM6, BCORL1, GNPAT, RPS23, UBE2G1, RPS15, FAAP100, ITGA2B, PPP4C, EEF1G, FABP4, IARS2, LDB1, KIFAP3, ATP5ME,
PABPN1, SNAP25, PADI3, H2AC14, LOC100129250, MMP24, ARMC8, NAA11, GTF3C1, ABCA4, GRIK3, YY2, ATP5F1D, GMCL1, SLC29A2, CWC25, CLASP1, CCR5, PRDM2, EDRF1, PRSS21, MSANTD2, ADH7, MAFG, CHD4,
MYO9A, CDC7, GTF2A2, PHF7, B4GALT7, RPS24, SNRPB2, PIN4, ATP6V0A2, ATP5PD, NUDT2, RIMS3, FASTKD2, SINHCAF, TUT4, RAN, DDX49, KDM4D, C1orf35, PHF20L1, CLDN6, CYLC2, CNIH4, PRKACG, TMEM177,
NIT1, KRTAP5-9, GCGR, THOC5, CLSTN1, MAIP1, MCUB, BBOX1, NAGPA, SMG6, OR1E1, GDF10, SLC5A5, AAMP, PIGQ, RPL37, DPF2, HAX1, ANKRD49, POLR3E, ZNF384, RPS15A, SUCLG1, PLA2G4A, EWSR1,
RABEPK, FOXJ1, SNX10, RPL30, SIGLEC8, NBEA, PIGZ, N4BP2L2-IT2, DPY19L4, NACA2, ELOB, ZPBP, BUB1, CLDN14, POMT1, WDR45, ESF1, ESPL1, GABPB1-IT1, PMM2, AMMECR1, FCGRT, NTHL1, ACSM1, RUFY2,
LSM2, CTSF, PFKFB4, EBI3, CDR2L, SEC14L2, RPS4X, MRPS18A, BRIX1, PIKFYVE, PRRC2C, NR2F6, COPE, OR1D2, OSBPL10, RMND5B, RPL7A, BAK1, KISS1, LYPLA2P1, YBX3, TMEM121, RPL3, SNCG, RPS3,
ZFTA, MTSS2, USP21, SMPDL3B, UMPS, ELOVL1, DNM2, PDCD5, FMO1, ASPM, RRM2, YY1AP1, NECAP2, CTRL, SOCS7, TAFAZZIN, CALD1, TNK1, KIF5C, MAP3K6, PPDPF, RFC2, PIERCE1, BCL9, PNLIPRP1,
CCT5, IRAK4, POT1, KDM4A, ZNF574, PFN1, DLX4, CHD8, MRPL35, RPL23A, FBXW2, UBQLN3, SPTBN4, PMF1, RPL9, SNX4, IGF1R, ELAC2, NGDN, HDAC7, CHRNA2, PRPS1L1, BCKDHA, RBM10, AKR7A3,
SART3, RPL5, SASH1, IFT140, HPX, OCM2, LOC100507630, RPS6, ZNF133, NHERF2, HDAC4, PPP2R1A, RPL32, LYL1, CLEC2B, NDUFS1, APBB1, CLEC4E, ZKSCAN3, MKS1, ECPAS, LYPLA1, CYTH1, PATJ, PHLDB1,
ZMYND8, HTRA2, RPL39, RPS14, NR2C2, TMEM126B, PCGF1, FRAT1, OTULINL, KATNA1, MLH1, PSMB2, HMGN2, ZMPSTE24, NDUFB6, AKAP13, PHTF2, ARAP1, SCP2, RPL7, CDK5, RAB33A, TBC1D1, NDE1, ANKRD34C
